# NANP

Organism: Homo sapiens
Source: CM4AI KOLF21J CRISPRi Gene Perturbation Atlas, Harmonizome

Up-regulated genes (232):
SPAG8, SPRR2A, BHLHA9, PPIA, XPNPEP2, OR52P1, NLRP5, UGT1A8, ANXA1, NOTUM, NPAP1, STARD6, IDI2, SLC30A2, CNTN6, GPR149, TGS1, ATOH1, UBA5, ZNF678, CIMIP2B, SLITRK6, NOX3, A1CF, TMEM86A,
ENPP5, NRIP2, MAF1, PXT1, SH2D1B, DNAAF3, CNGB1, TF, ATP9B, CYTL1, MS4A12, OR8D4, CD300E, RAD9A, GCM2, HGH1, C1QTNF1, PCDHGB2, GDNF, GOLGA6A, PLEKHB2, EIF4E1B, CFAP107, PITPNM3, HMGCLL1,
PNPO, DOK7, SLC25A21, STARD9, CHRNA1, NXPE2, HLX, CFAP299, TBC1D17, POU1F1, UTS2B, C9orf50, HYAL4, HK1, HIC1, GALNTL5, TMPRSS12, FAM221B, INSYN2A, TMEM229A, IL5RA, CLEC1B, TCF23, SH2D5, CNPY3,
TAOK2, CDHR5, ASB14, KLLN, TGM6, FAM9B, ASAH2, PNLIPRP1, ZNF282, H2BW2, EFCAB10, TSPAN5, SPIDR, ELOA2, GBX2, CYP2W1, PGBDF, GGT5, NLRP14, PTPRC, OR1L6, CENPM, CHST5, SPRN, DNAJC5B,
MGAM, RPEL1, ATP13A4, SLC7A9, DYNLT1, UGT2B15, RPH3A, GJD2, KCNN4, PROK1, PBXIP1, CDH17, P2RY6, CSTF2T, PDP1, FUT5, HABP2, H4C12, DAO, FBXO16, OR52N5, GJA5, FBXL19, DNAAF8, TTR,
PSMD3, FGF7, PAGE4, SERPINB5, DMBX1, PDE6C, HHATL, CFAP99, INHBB, TEKT5, ASDURF, PLK5, ATP13A5, CFC1, EML4, PHACTR3, CSF1R, LCLAT1, PRSS21, TMEM191B, HRG, MED18, OR2A1, GPR132, LMOD2,
SULT1A4, BATF, THTPA, GOLGA8T, CFAP184, EGFL7, ZC3H12D, HIGD1C, SRSF4, IL37, EPN3, BICDL2, CACNA1S, NPAS4, ZIK1, CRYBB3, ZFYVE19, ZNF22, SOD1, DYNLRB2, SETDB1, CMPK2, CPLX3, P2RX6, OR2D3,
MAPK11, CLEC6A, B3GNT8, STIMATE, TBC1D21, MYL12B, MEI1, CYP26B1, PTTG2, MRPL10, WNT16, C5orf46, RPL4, PACS2, GRXCR2, NCOA5, LOC124900192, CTXND1, ADRA1B, KCNE4, CCN6, SLITRK1, HAND1, TAF8, ODAPH,
FAM90A26, CHRD, CHRDL2, SPEF1, OR9Q1, CETP, LAMB3, R3HDML, GLRX5, FEM1A, ZNF566, NUTM2B, S1PR1, NT5C3B, OR56A5, APOA2, CCDC116, PGA5, SLX1B, TNFRSF6B, OR5B2, UCHL1, LIPJ, MYL10, AGAP2,
SERPINA6, PMM1, GAL3ST1, FXYD6, C17orf114, ITPRID1, SELENOW
